Organism: Homo sapiens
Source: Enrichr library LINCS L1000 Chem Pert Consensus Sigs
Set type: genes differentially expressed after treatment with a drug or compound
Resource: https://maayanlab.cloud/sigcom-lincs/#/Download

Up-regulated or higher (249):
SLBP, ARMCX6, USP7, APOD, KRT14, PEG10, MRPS16, METRN, EPHA3, KCTD12, TNFSF10, CENPU, EEF1A2, RMI1, PSMB2, APOB, ZEB1, RFC3, DEGS1, RARRES1, ATP11B, APOC3, HPRT1, SCGB2A2, SEMA3C,
F2R, MX1, TACC3, LGALS3BP, TFPI, NFE2L3, CRYBG1, ARL4A, ZNF706, EPB41L4B, NID2, PTX3, LBP, DNMBP, SQOR, IGF2BP3, EIF1AY, STC1, HP, RELN, SRM, ITIH2, GINS2, GABRE, REEP1,
TMEM97, VPS28, AHSG, BEX3, FCGR2A, PRKCA, KCNN4, MINDY1, PTP4A3, SLC26A3, TDO2, LYPD1, DNASE1L1, ALB, LSM5, ATAD2, SCRIB, GUSB, CHST15, SMC2, MYH11, HSD17B2, GMFG, MX2, OLFM4,
RSAD2, PBK, CAV2, NPEPL1, MYB, AREG, L1CAM, KDM5D, SORBS1, DGAT1, CAV1, AMDHD2, BRCC3, TM4SF1, HCFC1R1, TXNL4B, SERPINA7, HEATR1, NRCAM, KBTBD2, MANSC1, LSM8, FGL2, TRAPPC3, FRYL,
XPO7, SYNM, ABLIM3, MPRIP, SRGN, ACD, TENT5A, RNF128, HNMT, CLTB, RBFOX1, DPEP2, RNASE2, IFIT3, HMG20B, PLK1, XPNPEP1, DEFB1, PLN, PKIA, KRT23, PPM1D, NVL, ST3GAL5, DCT,
ISG15, GGH, S100A9, CRP, MT1HL1, SKP2, LAMA4, EMP2, LEPR, ADIPOQ, HERC5, CKAP2, ENY2, CLU, POLR3K, NAAA, EXO1, ITPRID2, GSTM3, PLBD1, CHN2, CYTL1, TPD52, SUV39H1, PRAME,
SCML1, PFKL, PPP2R2A, PRR7, ZNF217, DCBLD2, GIMAP6, DPYD, AGPAT5, PRPF4, ALOX5, ZIC1, SCARB2, DTL, GPC3, TGFBR2, IFI44, PTDSS1, UBR5, UGT2B17, AMBP, IFIT2, DBN1, ERLIN1, NETO2,
PDGFC, TWIST1, LGALS4, IFIT1, PNMA8A, ADH1B, CD93, KANK1, E2F2, PFN2, DHFR, KLK6, GPAA1, FUT8, CFTR, PRKCB, KRT20, TTR, NID1, IFIT5, MARCKS, PLXDC1, CXCL14, DNAJA3, TOX3,
NT5E, HPCAL1, KLK7, STAB1, MT2A, SLC12A2, CDC45, ACSL1, SORT1, MAFB, JCHAIN, IFI44L, TMEM70, SPOCK1, ASF1B, BST2, RPS4Y1, F12, SOX11, UBE2D1, IGFBP1, BSCL2, CRK, LEF1, CCR2,
ELOVL2, PHC2, PTGER4, CDA, IFI6, FGB, SPINK1, MT1E, INTS8, MCM10, NUP93, ATP5ME, ATP1A2, NSDHL, ERG, CAMK2N1, HOMER1, TLR4, DHRS1, EPHB2, GBP2, LY6E, ANO10, FABP1

Down-regulated or lower (245):
SPINT2, GALNT6, ATP6V1D, ZMIZ1, MEIS1, PBXIP1, HMOX1, SLC17A3, PLEK, PRSS12, TARP, CYP27B1, SCAND1, F3, SUMO1, SCGB1A1, TACSTD2, COL11A1, NR1H2, RBM34, CXCL12, EFHC1, CD81, HOPX, STAT6,
RGS4, RASGRP3, MSMB, NEBL, FOSB, GABARAPL1, SERPINB1, ACP5, METAP2, MCL1, DLK1, AQP3, CHI3L2, TRIM2, ALDH2, MMP10, NKG7, UBL5, ZNF652, CD40, IRF6, FGFR3, NGRN, DSTN, MS4A1,
GSDME, FXYD6, BGN, PRUNE2, BCL2A1, SNRPB, TCF21, ZC3H12A, CPM, ASCL1, SLC15A2, RGS13, C1S, MXRA5, PAX5, PXDC1, SDC4, PBX1, GCLC, GSTP1, POLR2I, RSL24D1, TGIF1, TMEM41B, BCL11A,
P2RY14, ZSCAN18, CDC20, SELENBP1, CD83, LCK, ASNS, SCRG1, FOLR1, OFD1, PCSK1, CSTA, ISG20, S100P, PRKCZ, TMEM230, KRT7, HSP90B1, VAMP8, CCN1, COL4A5, GZMA, ATG101, SMARCA1, CAPG,
CDKN2A, CCN2, MXRA7, FEZ1, PTS, PIAS3, PRF1, TNS1, PALLD, DNAJC12, BDH2, MAGEA3, NLRP2, PAM, CYP24A1, SIRPA, DRAM1, SERPINB2, SFTPD, LTF, RGCC, LYRM4, EHD3, SEL1L3, MMP1,
UPK1B, LMO4, CCNB1IP1, PITPNC1, DSP, PPP1R15A, SAMD4A, SPINT1, STOM, CTSZ, BAALC, ITPKB, EZR, INHBA, PTK2, PECR, GOT1, TFCP2, GJA1, ADCY2, MYRF, UST, SLC1A1, TIPARP, BEX4,
SLC18A2, ZDHHC11, ADA, GZMB, FBN2, EIF2S2, TUBB2A, SMC1A, INSL4, COG2, MMADHC, DRC9, BBOX1, PPP2R5E, SAT1, PWP1, RPS5, TSC22D3, KRT18, GSTA1, ELN, SLC2A3, MBP, RAMP1, TNFAIP3,
GTPBP8, SIAH2, ARPC3, GDI2, HPGD, CHIC2, DENND2D, GBA3, PLTP, COL21A1, GLUL, TSPOAP1, TMEM231, PKD2, NDNF, ATF3, XYLT1, CHAC1, DDX3X, SPART, AUTS2, SIK1, AKR1A1, GOLT1B, CALR,
GSTT1, SLC25A14, ERGIC3, MFAP2, CHGB, KRT19, SRC, TPBG, BBOF1, CACNA2D2, ABLIM1, SLC7A5, CKB, WFDC2, SPRED2, TP53I3, SERP1, PJA1, PLPP3, SLC1A3, RAB17, CLDN7, GNLY, HS3ST2, TNFSF9,
MREG, VEGFA, GPNMB, GPX1, GATA3, LTA4H, IL1A, TSPAN13, REXO2, CLDN10, RAB13, RAB25, TNIK, VRK3, HSD17B12, PPP1R16B, WBP2, IDO1, TSPAN1, TOX

Set: Ormetoprim
